Gene list: CPC008 A375 6H-ncgc00242296-02-10.0
Species: Homo sapiens
Database: Enrichr library LINCS L1000 Chem Pert
Set type: genes differentially expressed after treatment with a drug or compound
Resource: https://clue.io/

Up-regulated or higher (39):
ADGRV1 ANKRA2 ARRB2 ATP6V0E1 AURKA BCL6 BEND5 BZW1 C6orf62 CEP97 CERS4 CMPK1 COL8A1 CPNE3 DHRS2 DNASE2 ETF1 FTSJ1 IL6ST INF2 ITCH JMJD6 LDB3 LHCGR NOSIP
NPAS2 OPLAH PAIP1 PIH1D1 PPP1R12B PPP1R13L PPP1R16B PREPL SHTN1 ST6GAL1 TM9SF1 UBR7 VAV3 ZNF492

Down-regulated or lower (22):
AMDHD2, APPBP2, ARHGEF2, B3GALT2, BABAM2, BGN, BNC1, CASP2, CD47, CDC40, CHST3, DCTN1, DNAI2, DYRK2, GOSR1, GPR22, GRIN1, GUCY1B1, IGF2BP2, NTRK2, PTPRC, TASOR
